Gene list: Foxf2 Tgfb-Induced Enabling Dissolution GSE112796 1
Species: Mus musculus
Database: Enrichr library RNAseq Automatic GEO Signatures Mouse
Study: GSE112796
Set type: genes differentially expressed between conditions of a GEO RNA-seq study

Up-regulated or higher (250):
2510002D24Rik 4930438A08Rik Abcc12 Adamts13 Adora2a Akr1b7 Albfm1 Aldh3b3 Alox5ap Alpi Angptl6 Anpep Apob Apol7a Aqp7 Aqp8 Arhgdib Arl11 Arl4d Arl6ip5 Arpc1b Arrdc4 Asb8 Atf3 Atg7
Atp6v1d Bbln Bdh1 Birc7 Bmp8a Bpi Bsnd Bst1 C2cd2 C2cd4c C3ar1 Ca6 Card14 Card19 Ccdc163 Ccdc3 Ccl9 Cd177 Cd59a Cd74 Cd99l2 Cdkn1a Ceacam1 Ceacam20 Ces2c
Cidec Clca3b Cmtm6 Col20a1 Col4a5 Comt Crb3 Crct1 Creb3l1 Crybg2 Csf1r Csta2 Ctse Cubn Cyb5r1 Cyp2b10 Cyp4f14 Dab2 Dact3 Dera Dgat2 Dgka Dnajc30 Dnajc5 Dok2
Dpp7 Dpysl3 Echdc2 Ecscr Eeig1 Elf3 Enpp3 Entpd2 Ephb3 Epn3 Espn Fads3 Fam167a Fam25a Fat2 Fer1l4 Fgf2 Fhl1 Ficd Fignl2 Fjx1 Foxa3 Fscn3 Fxyd3 Gab1
Gal3st2 Gc Gbgt1 Gch1 Gcnt3 Gm15264 Gmfg Gml Gnptg Gpa33 Gsg1l Gucd1 H2-DMb1 H2-M3 Hey1 Hsd17b11 Hsd17b2 Hspa12a Ifi27 Il1rn Il34 Il6ra Itih3 Jsrp1 Kng2
Krt6a Krt8-ps Krt80 Lama3 Lce6a Lgals3 Lgals9 Lipa Lpcat3 Lurap1l Manba Mkrn2os Mlxipl Mmp28 Mprip Mrip-ps Ms4a4b Msi1 Mtmr11 Mtrnr2l7 Muc20 Muc4 Naga Napsa Necap1
Nipsnap1 Npnt Nr1d1 Nr1i2 Nrcam Orai1 Pabpc1l Pctp Perp Phlda2 Pkhd1 Plet1 Plpp5 Plxnb3 Ppbp Prg4 Prnd Psca Ptgds Ptgis Ptprt Pwwp4b Pwwp4c R3hdml Rab3il1
Rarres1 Rdm1 Reep6 Renbp Rnf167 S100b Sack1a Scly Scpep1 Sec16b Sel1l3 Serpina6 Serpinb1a Serpinb5 Slamf9 Slc17a9 Slc18a1 Slc22a23 Slc23a4 Slc24a3 Slc25a34 Slc25a45 Slc37a1 Slc38a3 Slc43a2
Slc44a4 Slc52a3 Slc67a1 Slc67a2 Slc7a7 Snai3 Soat2 Sparc Spint1 Spmip3 Spon2 Spp2 Sprr1a Sprr1b Sprr2a1 Sprr2a2 Sprr2a3 Sprr2g Sprr2i Srd5a3 Steap3 Steap4 Stx3 Tamalin Tango2
Tent5b Tmc8 Tmem106a Tmem140 Tmem254 Tmem37 Tnfrsf9 Tor3a Tpm3 Trp53inp2 Ttr Tusc2 Ucp2 Usp17ld Usp18 Uts2b Vamp1 Vamp8 Vill Vwf Wfs1 Xylb Zbtb32 Zdhhc9 Zfp511

Down-regulated or lower (250):
Acad8, Acsl1, Add3, Adgrl2, Ado, Ahcy, AIM1, Aldh18a1, Anapc1, Anapc4, Ano10, Antxr1, Arhgap19, Arhgdia, Asf1b, Atmin, Atp10a, Atraid, Aurka, Aurkb, Bahcc1, Bard1, Baz1b, Birc5, Blmh,
Bub1b, Cables2, Calm1, Capzb, Cbx2, Cbx6, Ccna2, Ccnb1, Ccnb2, Ccnf, Ccsap, Cdc45, Cdca2, Cdca4, Cdca7, Cdca7l, Cdk1, Cdr2, Cenpa, Cenph, Cep152, Chlsn, Cnot6, Cnot9, Cop1,
Cplane1, Csrp2, Ctc1, Ctcf, Ddx6, Degs1, Depdc1b, Dhx29, Dhx33, Dnajc27, Dnajc9, Dock1, Donson, Dpagt1, Dsn1, Dut, E2f3, E2f7, Elk4, Exo1, Exoc6b, Exosc8, Fam114a2, Fam168a, Fancd2,
Fbxl14, Fbxo5, Fermt2, Foxm1, Gdap2, Gjb5, Gkap1, Gm12751, Gm13237, GM21967, Gna11, Gnb1, Golga1, Gopc, Gramd4, Grb2, Gstcd, Gtf2a2, Gtse1, H2ax, Hdac4, Hipk2, Hmbox1, Hmgb1, Hmgb3,
Hnrnpa0, Hnrnph1, Hnrnpll, Hnrnpu, Cpd, Impdh2, Inhbb, Ints2, Irf2bp2, Irs2, Irx5, Isca1, Jade2, Kif13a, Kif14, Kif18b, Kif20a, Kif23, Kif2c, Lcmt1, Lonrf1, Lratd2, Mad2l1, Mapkapk2, Mcm4,
Mcm6, Mcm8, Mdh1, Melk, Metap1, Micu1, Mms22l, Mrpl18, Msl3, Mt1, Mt2, Mtf1, Mtx1, Mxd3, Mybl2, Myo1d, Nap1l1, Ncald, Ncaph, Ndc80, Nde1, Ndufb5, Neil3, Nin, Nln,
Nomo1, Nptxr, Nsd2, Nsf, Nup107, Nup85, Nusap1, Oip5, Paxip1, Pbx3, Pcgf5, Pimreg, Pip5k1b, Plk1, Pole, Pole3, Polr1d, Polr1h, Polr3g, Ppp1r14b, Prim2, Prkar2a, Prr11, Psrc1, Ptpre,
Pxylp1, Rabac1, Racgap1, Rad21, Rbx1, Rbx1-ps, Rcor1, Rflnb, Rhbdl2, Rmnd5a, Rpap3, Rps4x, Rragb, Rrm1, Rrm2, Rtn3, Runx1, Sack1d, Samhd1, Sar1a, Saxo6, Sertad2, Slc22a5, Slc25a44, Smad4,
Smarcc2, Smim12, Spag5, Srp68, Ssrp1, Stat5b, Stil, Stn1, Syde2, Tbcel, Tcf19, Tead1, Tent4a, Tex2, Tex261, Tfap4, Tfdp1, Thap11, Tiam1, Ticrr, Tle3, Tmem184c, Tmem237, Top2a, Topbp1,
Tpst1, Tpx2, Traf6, Trappc12, Trim37, Trip13, Troap, Tsnax, Ttc21b, Ttf2, Tyms, Ubald2, Usp48, Vrk1, Wdfy3, Wdr7, Xpot, Rad51, Ylpm1, Yrdc, Zfp36l2, Zfp512, Zfp618, Zmat3, Zmynd11
